Organism: Homo sapiens
Source: Enrichr library SysMyo Muscle Gene Sets
Set type: genes differentially expressed in disease samples or models against controls
Resource: http://sys-myo.rhcloud.com/

Up-regulated or higher (286):
AAMDC, AC005523.2, AC013461.1, ACTA1, ACTN2, ACTN3, ADPRHL1, ADSL, ADSS1, AGL, AIMP2, AK1, ALKBH5, ALPK2, ALPK3, AMOTL1, ANK1, ANKRD2, ANKRD23, APOBEC2, ARIH2, ART3, ASB10, ASB12, ASB2,
ASB8, ATP2A1, ATP2A1-AS1, BRF2, BZW2, C10orf71, C10orf71-AS1, CACNA1S, CACNB1, CACNG1, CACNG6, CAND2, CASQ1, CAV3, CCDC43, CEP85, CHRNB1, CKM, CKMT2, CLIC5, CMYA5, CNKSR1, CNNM4, COQ10A, COQ2,
COQ8A, COQ9, CORO6, COX10, CTD-2083E4.7, CUL4A, CUTC, CYB5R1, CYC1, DCAF5, DCAF6, DCUN1D2, DDIT4L, DDX59, DHRS7C, DNAJA3, DNAJB5, DNAJB6, DNASE1L1, DUSP13B, DUSP26, DUSP28, DUSP3, DYRK2, EGLN1,
EMC6, ENO3, EPM2A, FAF1, FBP2, FBXO32, FBXO40, FEM1A, FEZ2, FHL3, FHOD1, FITM1, FLII, FLNC, FSD2, FYCO1, GAMT, GDNF, GPR157, GYG1, GYS1, HCCS, HECTD1, HIF1AN, HRC,
HSF1, HSPB3, HSPB7, IDI2, IGFN1, IP6K3, ITGB1BP2, ITIH4, JPH1, JPH2, KEAP1, KPNA4, LDAF1, LMCD1, LRRC20, LSM10, LSMEM1, MACROD1, MAF1, MALSU1, MAP2K6, MAPKAPK2, MAST2, MB, MCU,
METTL22, MIEF2, MIMS1, MIR1-1HG, MKNK2, MRPL14, MRPL58, MRPS18A, MRPS18B, MRS2, MTLN, MYF6, MYH7, MYH7B, MYL1, MYL11, MYL2, MYL3, MYLK2, MYOD1, MYOM1, MYOM2, MYOM3, MYOT, MYOZ1,
MYOZ3, NDUFB10, NDUFV3, NEDD1, NEDD4, NFE2L1, NNT, NRDC, NUDT19, NULL11, OBSCN, OGDH, ORAI1, OTUD1, OXA1L, P2RY2, PABPC4, PACSIN3, PARVB, PCBD2, PCNT, PDLIM1, PDLIM3, PEBP4, PERM1,
PGAM2, PGM1, PHKA1, PLCD4, PLEC, PLPP7, POLDIP2, POPDC2, POPDC3, PPARGC1A, PPDPFL, PPP1R27, PPP1R3B, PPP2R3A, PPP2R3B, PRKAB2, PRKAG3, PRKAR2A, PRKCQ, PTP4A3, PYGM, RAD23A, RAF1, RBM24, RCC1L,
RNF123, RP1-193H18.2, RP11-253E3.3, RP11-480A16.1, RP11-554I8.2, RP11-6N17.4, RP13-270P17.3, RPP25L, RPS6KA3, RPUSD4, RTN2, RYR1, SAMD4A, SAMM50, SAR1B, SCN4A, SGCA, SGCD, SH3BGR, SIVA1, SIX1, SLC19A2, SLC25A30, SLC25A34, SLC29A2,
SLN, SMCO1, SMPX, SMTNL1, SMTNL2, SMYD1, SNHG16, SPAG7, SPPL2A, SPTB, SRL, SRPK3, STAC3, STK25, SVIL, SYNPO2L, SYPL2, TACC2, TADA2B, TAL2, TCAP, TCEA3, TEAD1, TEAD4, TMEM11,
TMEM143, TMEM38A, TMEM38B, TMEM52, TMEM70, TNNC2, TNNI1, TNNI2, TNNT1, TPM2, TRIAP1, TRIM54, TRIM7, TRIM72, TRIP10, TRPT1, TTN-AS1, UBAC1, UBE2D1, UBE2G1, UCP3, UQCC6, USF3, USP13, USP28,
USP38, UTP11, VAMP5, VGLL2, WIPI1, XIRP1, XPO4, YBX3, ZC3HC1, ZNF106, ZNF672

Gene set: MGS563 Human mixed sex skeletal muscle v many non muscle tissues GSE7307
Study: GSE7307
